mercaptopurine-334
Homo sapiens, Harmonizome dataset CMAP Signatures of Differentially Expressed Genes for Small Molecules

Set type: small molecule perturbation
Association: gene-small molecule associations by differential expression of gene following small molecule perturbation
Measurement: gene expression by microarray

Increased expression (98):
- ACAA2 (acetyl-CoA acyltransferase 2)
- AKR1C3 (aldo-keto reductase family 1 member C3)
- ATG13 (autophagy related 13)
- ATP5MC2 (ATP synthase membrane subunit c locus 2)
- ATP5MG (ATP synthase membrane subunit g)
- BCL6 (BCL6 transcription repressor)
- BNIP1 (BCL2 interacting protein 1)
- BORCS6 (BLOC-1 related complex subunit 6)
- BTG2 (BTG anti-proliferation factor 2)
- CAMK2A (calcium/calmodulin dependent protein kinase II alpha)
- CCNG2 (cyclin G2)
- CD44 (CD44 molecule (IN blood group))
- CD70 (CD70 molecule)
- CDH17 (cadherin 17)
- CDKN1A (cyclin dependent kinase inhibitor 1A)
- CDKN2A (cyclin dependent kinase inhibitor 2A)
- CIITA (class II major histocompatibility complex transactivator)
- CLCN5 (Cl-/H+ antiporter 5)
- COL5A1 (collagen type V alpha 1 chain)
- COX15 (cytochrome c oxidase assembly factor COX15)
- CYP1A1 (cytochrome P450 family 1 subfamily A member 1)
- DCSTAMP (dendrocyte expressed seven transmembrane protein)
- DDIT4 (DNA damage inducible transcript 4)
- DMAC2L (distal membrane arm assembly component 2 like)
- DRD2 (dopamine receptor D2)
- DSE (dermatan sulfate epimerase)
- DVL3 (dishevelled segment polarity protein 3)
- DXO (decapping exoribonuclease)
- EFR3B (EFR3 homolog B)
- ENG (endoglin)
- EPHB1 (EPH receptor B1)
- FAM89B (family with sequence similarity 89 member B)
- FAS (Fas cell surface death receptor)
- FOSL1 (FOS like 1, AP-1 transcription factor subunit)
- FRMPD1 (FERM and PDZ domain containing 1)
- GADD45B (growth arrest and DNA damage inducible beta)
- GLG1 (golgi glycoprotein 1)
- GPR35 (G protein-coupled receptor 35)
- GPR87 (G protein-coupled receptor 87)
- GPSM3 (G protein signaling modulator 3)
- GSK3A (glycogen synthase kinase 3 alpha)
- GULP1 (GULP PTB domain containing engulfment adaptor 1)
- H2BC5 (H2B clustered histone 5)
- H2BC8 (H2B clustered histone 8)
- HCFC1R1 (host cell factor C1 regulator 1)
- HSPB3 (heat shock protein family B (small) member 3)
- IFFO1 (intermediate filament family orphan 1)
- IFITM1 (interferon induced transmembrane protein 1)
- IGFBP3 (insulin like growth factor binding protein 3)
- IGHM (immunoglobulin heavy constant mu)
- KCNMB3 (potassium calcium-activated channel subfamily M regulatory beta subunit 3)
- KIR2DL3 (killer cell immunoglobulin like receptor, two Ig domains and long cytoplasmic tail 3)
- KIR3DX1 (killer cell immunoglobulin like receptor, three Ig domains X1 (pseudogene))
- KLHL1 (kelch like family member 1)
- LMTK1 (lemur tail kinase 1)
- LTK (leukocyte receptor tyrosine kinase)
- MED28 (mediator complex subunit 28)
- MMP8 (matrix metallopeptidase 8)
- MTRR (5-methyltetrahydrofolate-homocysteine methyltransferase reductase)
- N4BP2L2 (NEDD4 binding protein 2 like 2)
- NDRG2 (NDRG family member 2)
- NFX1 (nuclear transcription factor, X-box binding 1)
- PIEZO2 (piezo type mechanosensitive ion channel component 2)
- PLEKHG3 (pleckstrin homology and RhoGEF domain containing G3)
- PRF1 (perforin 1)
- PTGDS (prostaglandin D2 synthase)
- PTPRD (protein tyrosine phosphatase receptor type D)
- RRBP1 (ribosome binding protein 1)
- RTN2 (reticulon 2)
- RWDD2A (RWD domain containing 2A)
- SERHL2 (serine hydrolase like 2)
- SETD4 (SET domain containing 4)
- SLC1A4 (solute carrier family 1 member 4)
- SLC36A1 (solute carrier family 36 member 1)
- SLC5A2 (solute carrier family 5 member 2)
- SLC66A1 (solute carrier family 66 member 1)
- SLC8A1 (solute carrier family 8 member A1)
- SLC8B1 (solute carrier family 8 member B1)
- SLIT2 (slit guidance ligand 2)
- SMAD3 (SMAD family member 3)
- SPEG (striated muscle enriched protein kinase)
- SQSTM1 (sequestosome 1)
- SRCAP (Snf2 related CREBBP activator protein)
- SWAP70 (switching B cell complex subunit SWAP70)
- TAF7L (TATA-box binding protein associated factor 7 like)
- TEX13B (testis expressed 13B)
- TGM2 (transglutaminase 2)
- TGM3 (transglutaminase 3)
- TTR (transthyretin)
- TUT7 (terminal uridylyl transferase 7)
- UBE4B (ubiquitination factor E4B)
- WBP4 (WW domain binding protein 4)
- WDHD1 (WD repeat and HMG-box DNA binding protein 1)
- WDR48 (WD repeat domain 48)
- WIZ (WIZ zinc finger)
- ZNF277 (zinc finger protein 277)
- ZNF33B (zinc finger protein 33B)
- ZNF821 (zinc finger protein 821)

Decreased expression (98):
- NNAT (neuronatin)
- PSMB9 (proteasome 20S subunit beta 9)
- IP6K1 (inositol hexakisphosphate kinase 1)
- CD83 (CD83 molecule)
- ENTR1 (endosome associated trafficking regulator 1)
- ARMC7 (armadillo repeat containing 7)
- CORO1A (coronin 1A)
- SEC14L5 (SEC14 like lipid binding 5)
- VPS39 (VPS39 subunit of HOPS complex)
- SIDT1 (SID1 transmembrane family member 1)
- WDR43 (WD repeat domain 43)
- KIR2DS1 (killer cell immunoglobulin like receptor, two Ig domains and short cytoplasmic tail 1)
- EHD3 (EH domain containing 3)
- RRP12 (ribosomal RNA processing 12 homolog)
- YJU2 (YJU2 splicing factor homolog)
- FLRT1 (fibronectin leucine rich transmembrane protein 1)
- PCSK7 (proprotein convertase subtilisin/kexin type 7)
- C10orf88 (chromosome 10 open reading frame 88)
- SLC67A1-AS (SLC67A1 antisense RNA)
- CAMKV (CaM kinase like vesicle associated)
- STAB2 (stabilin 2)
- MS4A6A (membrane spanning 4-domains A6A)
- SLC25A24 (solute carrier family 25 member 24)
- ALDH1A3 (aldehyde dehydrogenase 1 family member A3)
- GMIP (GEM interacting protein)
- IRX4 (iroquois homeobox 4)
- H1-3 (H1.3 linker histone, cluster member)
- GMEB1 (glucocorticoid modulatory element binding protein 1)
- FANCF (FA complementation group F)
- RPS4Y1 (ribosomal protein S4 Y-linked 1)
- TMPRSS5 (transmembrane serine protease 5)
- H2AJ (H2A.J histone)
- P2RY2 (purinergic receptor P2Y2)
- MALL (mal, T cell differentiation protein like)
- RGP1 (RGP1 partner of RAB6A GEF complex)
- PARG (poly(ADP-ribose) glycohydrolase)
- ZXDC (ZXD family zinc finger C)
- SAG (S-antigen visual arrestin)
- POP1 (POP1 ribonuclease P/MRP subunit)
- TULP1 (TUB like protein 1)
- RORC (RAR related orphan receptor C)
- CARD8 (caspase recruitment domain family member 8)
- FAM110D (family with sequence similarity 110 member D)
- FJX1 (four-jointed box kinase 1)
- LSM14B (LSM family member 14B)
- CHGB (chromogranin B)
- MMRN2 (multimerin 2)
- PYCR3 (pyrroline-5-carboxylate reductase 3)
- GPRC5C (G protein-coupled receptor class C group 5 member C)
- GATAD2A (GATA zinc finger domain containing 2A)
- FOXRED2 (FAD dependent oxidoreductase domain containing 2)
- XRCC3 (X-ray repair cross complementing 3)
- GDF2 (growth differentiation factor 2)
- DDX56 (DEAD-box helicase 56)
- KREMEN2 (kringle containing transmembrane protein 2)
- EGR3 (early growth response 3)
- MYBL1 (MYB proto-oncogene like 1)
- CETN1 (centrin 1)
- HTR3B (5-hydroxytryptamine receptor 3B)
- C1orf159 (chromosome 1 open reading frame 159)
- CDCA8 (cell division cycle associated 8)
- ADAP2 (ArfGAP with dual PH domains 2)
- GRIA4 (glutamate ionotropic receptor AMPA type subunit 4)
- LIAS (lipoic acid synthetase)
- GAB2 (GRB2 associated binding protein 2)
- ZNF512B (zinc finger protein 512B)
- CTRB2 (chymotrypsinogen B2)
- MYL3 (myosin light chain 3)
- RAP1A (RAP1A, member of RAS oncogene family)
- CCDC177 (coiled-coil domain containing 177)
- CCNK (cyclin K)
- DDAH1 (dimethylarginine dimethylaminohydrolase 1)
- IL19 (interleukin 19)
- QTRT2 (queuine tRNA-ribosyltransferase accessory subunit 2)
- LINC00652 (long independently transcribed non-coding RNA 652)
- HBD (hemoglobin subunit delta)
- MEPE (matrix extracellular phosphoglycoprotein)
- CLCN6 (Cl-/H+ antiporter 6)
- ERO1A (endoplasmic reticulum oxidoreductase 1 alpha)
- CROT (carnitine O-octanoyltransferase)
- ANKRD11 (ankyrin repeat domain 11)
- CD5 (CD5 molecule)
- COPZ2 (coat protein complex I subunit zeta 2)
- GAL3ST4 (galactose-3-O-sulfotransferase 4)
- PFKFB1 (6-phosphofructo-2-kinase/fructose-2,6-biphosphatase 1)
- MC3R (melanocortin 3 receptor)
- ALX1 (ALX homeobox 1)
- DISC1 (DISC1 scaffold protein)
- GSN-AS1 (GSN antisense RNA 1)
- TMEM176A (transmembrane protein 176A)
- RHOH (ras homolog family member H)
- PPRC1 (PPARG related coactivator 1)
- PWP2 (PWP2 small subunit processome component)
- GTF2E1 (general transcription factor IIE subunit 1)
- B3GALT4 (beta-1,3-galactosyltransferase 4)
- SNORA21 (small nucleolar RNA, H/ACA box 21)
- TMEM267 (transmembrane protein 267)
- ARGLU1 (arginine and glutamate rich 1)
